Organism: Mus musculus
Source: Enrichr library HDSigDB Mouse 2021
Set type: gene signatures collected for Huntington's disease research
Resource: https://www.hdinhd.org/

Genes (791):
Dram1, Plekhm1, Leng1, Dkk3, Sec14l2, Uba6, Proser3, Spag1, Tmem121b, Slfn5, Ankrd17, Cpeb3, Spred1, Dyrk3, Prkab2, Ddi2, Bysl, Eya3, Osbpl3, Shisa7, Adam8, Mtus2, Rab15, Fndc8, Osmr,
Mapkapk2, Efnb1, Eif4ebp2, Mtcl1, Manf, Stab1, Fam43b, Fam171a1, Chka, Sfxn3, Synj2, Prickle2, Trib1, Banp, Pik3c2b, Ankrd6, Slc6a17, Ier3, Nes, Gcnt2, Rab4a, Tdp1, Myrip, Cbfa2t3, Iffo2,
Meaf6, N4bp1, Dlc1, Usp10, Rnf169, Dffa, Etv5, Urb2, Lrrc7, Spata2l, A3galt2, Mir541, Zhx2, Dhx33, Unc119b, Dnajc21, Tbl2, Fam53b, Rrp1b, Pde7a, Gpat4, Dpf1, Cep350, Ric1, Dgkd,
Ccnf, Depp1, Mpp3, Cdc37l1, Blnk, Csnk1d, Ppp1r12a, Cacnb1, Mdn1, Cnst, Bfar, Narf, Alkbh1, Gadd45a, Pcsk1, Bcl2, Ints3, Txnrd1, Fam167a, Ppp2r1b, Zdhhc5, Fitm2, Exoc8, Rubcn, Unc79,
Pip4k2c, Cdyl2, Arid5a, Ciita, Vegfa, Ppp1r3c, Pde4dip, Sf3a1, Setdb1, Mxd3, Map3k14, Creld2, Niban2, Vipr1, Ina, Camsap1, Numb, Klhl25, Sfpq, Fastkd5, Cds1, Irf9, Arhgap35, Mamdc4, Mamld1,
Bdnf, Chd1, Sel1l3, Rara, Ankhd1, Med13, Dusp14, Dnajc3, Xbp1, Raph1, Schip1, Stau1, Prss53, Hmox1, Sertad1, Tspan31, Golga3, Nktr, Lrch3, Gmppb, Ccnd2, Serinc2, Ing1, Rnf24, Rnf217,
Pcdh1, Cnot6l, Nostrin, Tamalin, Casc3, Ttll3, Zkscan3, Rexo4, Dpf2, Zdbf2, Mxi1, Prag1, Auts2, Plat, Ilf3, Adgra1, Egr1, Kdm6b, Cdc42se1, Traf2, Cfp, Dio2, Spred2, Bcl11b, Hivep1,
Nedd9, Gemin5, Cabp4, Acly, Uhrf2, Gramd4, Mon2, Crip3, Efna3, Parp1, Myh9, Dtx4, Ikbkb, Cttnbp2nl, Zfyve1, B4galt5, Chd9, Egr2, Ccdc134, Slc25a44, Ebna1bp2, Kmt5a, Fosl2, Pdp1, Syt13,
Plekhg4, Alkbh5, Mir377, Maff, Noxred1, Fam13c, Apex2, Gpr3, Rilpl1, Nup153, Htr1b, Arc, Tacc1, Ubr5, Pprc1, Ivns1abp, Mapk11, Slc25a25, Chfr, Nolc1, Klf4, Zhx3, Nt5dc3, Fmnl1, Smg7,
Arhgap25, Tada2b, Il17ra, Bcr, Pip5k1a, Lsm11, Brap, Tm6sf2, Slc20a1, Mok, Mark3, Zc3h13, Trib2, Sec24b, Atmin, Peak1, Jarid2, Setd7, Zbtb46, Naa25, Tex2, Arhgef7, Mfhas1, Septin9, Plcl2,
Rhobtb2, Pim2, Rtl5, Gpatch2l, Dusp11, Tuba4a, Ccdc6, Hectd2, Bcl2l13, Lrtm2, Naa16, Taf4, Pank1, Mtrr, Lpin2, Crem, Hivep3, Dcaf1, Mxd1, Pde2a, Kdm5b, Spty2d1, Adora1, Kdm3a, Pvr,
Trio, Bahd1, Dact1, Retreg3, Dusp4, Klf10, Msrb3, Cish, Cnot12, Nr4a3, Cramp1, Itga10, Wdcp, Znrf1, Mtmr12, Fam161b, Fam13b, Six4, Ubtd2, Spred3, Gramd1b, Spring1, Arl5b, Mob3a, Sowahb,
Prdm15, Snx30, Eif3b, Map3k13, Il16, Flrt1, Trim9, Ankrd53, Nop2, Ssh2, Utp25, Septin8, Sap130, Stat3, Slc39a2, Top1, Cln8, Lman2, Shkbp1, Aldh18a1, Rundc1, Ippk, Susd6, Kctd21, Mical2,
Mettl16, Mettl3, Tiparp, Fnbp1l, Pfkp, Dnajc28, Vasn, Bcorl1, Ark2c, Dlst, Arhgef3, Hs6st1, Trappc10, Pdia4, Galnt7, Ajap1, Rbm4, Mras, Serac1, P4ha2, Fbxo42, Kdm7a, Mcl1, Jmjd6, Hspa5,
Abca9, Wdr20, Synpo, Sez6l, Plk3, Lonrf1, Kdm5c, Stk35, Serpinb8, Etv3, Rbm12, Dnajb5, Itsn1, Clec16a, Smad3, Ppp1r15b, Zcchc8, Baiap2, Rassf5, Rnf121, Rims4, Hirip3, Ncoa5, Foxk2, Emx2,
Sf3b3, Otub2, Pknox1, Mest, Igsf9b, Phf8, Frmd6, Ppp1r3d, Opa3, Bcl6, Phf21b, Prkar2a, Entpd7, Spen, Ecpas, Cdk13, Sh2d5, Abhd6, Mcf2l, Emsy, Cdkn1a, Calhm2, Gga3, Zmynd8, Upk1a,
Raver2, Zbtb40, Srf, Sox11, Tmem11, Ier5, Uck2, Gfod1, Mmp24, Srpk1, Mrps6, Hspb1, Sh3bp5, Hivep2, Stk36, Jdp2, Mdga1, Sipa1l2, Rbm3, Ak4, Prickle1, Trim16, Zbtb11, Nmt2, Slco2b1,
Ptpn12, Lrrc8c, Ints8, Psen1, Ccdc137, Ahctf1, Hyou1, Plaur, Hook3, Mrtfb, Sgsm1, Nab2, Mapk1ip1l, Clip1, Spry4, Slc5a3, Il34, Luzp1, Mcmbp, Chtf8, Flt3, Tjp1, Tnfrsf12a, Irf2, Madd,
Coro2a, Zbtb16, Mrm3, Mlec, Heatr1, Ppp6r1, Errfi1, Nlgn3, Ephb3, Ptpn2, Rnf216, Dnase1l2, Fgd6, Clstn3, Ubn2, Ccdc92b, Stk38l, Fosb, Gse1, Jcad, Crkl, Kansl2, Sh3bp1, Nin, Setd1b,
Tgfbr1, Atrip, Brd4, Pgbd5, Stk40, Traf3, Ece1, Map3k8, Cry1, Zbed6, Sntb2, N4bp2l2, Cbl, Dapk1, Rab43, Chordc1, Kansl3, Prpf6, Tgfb3, Skil, Chd4, Ralbp1, Pxk, Snap29, Ipmk,
Nectin1, Per2, Midn, Scaf8, Slc35e1, Atxn2, Kdm2a, Tnfrsf21, Mfap3, Mapk6, Sdf2l1, Slc39a14, Usp53, Pfkfb3, Inka2, Atxn7, Nol4l, Btaf1, Klf9, Hrh1, Bcl11a, Coq10b, Smpd3, Wipf2, Usp31,
Ncoa3, Acvr1, Smad7, Ptprj, Sh3rf1, Nomo1, Ppp2r5d, Zbtb2, C2cd3, Nr6a1, Noc3l, Pygo2, Pik3c2a, Nefh, Nr2e1, Mpp2, Eml4, Icmt, Ankrd26, Tbx6, Cerk, Ccn4, Ets2, Sh3pxd2b, Osbpl11,
Prkcg, Soat1, Bhlhe40, Jade2, P4ha1, Ercc6, Brpf1, Lrrc59, Gpr68, Dusp3, Sstr2, Larp1, Kcng1, Chrm4, Tmem252, Nuak1, Slc66a1, Zscan22, Smurf1, Fxr1, Mef2d, Dhx8, Dagla, Il18bp, Ndel1,
Mtmr4, Itpkc, Hcfc2, Ppef2, Stk4, Ptcd1, Baz1a, Dnajc1, Homer1, Ankrd33b, Ints10, Ltn1, Prpf3, Sbk1, Mir27b, Slc15a4, Taf3, Irs2, Slc25a42, Cttn, Cep170, Ccar1, Slx4, Smg1, Nipbl,
Per1, Rrp12, Sox8, Ripor1, Pdgfb, Atp7a, Ccnk, Zmym1, Jmjd1c, Pom121, Pex26, Bcor, Nxf1, Nmrk2, Map3k12, Lrp8, Pex5, Mn1, Nfx1, E2f4, F2rl2, Lrrc75a, Tut1, Egr3, Bicd2,
Dok4, Ppp1r13b, Slc36a1, Tmem120b, Mark1, Zswim4, Marchf11, Phf3, Nptx1, Ep300, Slc41a1, Camkk1, Dedd, Cys1, Adap2, Kcnb1, Dusp6, Kansl1, Acin1, Ranbp10, Arid3b, Ccpg1, Tmem215, Fam234b, Dpy19l3,
Ctdp1, Hnrnpf, Tent4a, Klhl18, Tnfrsf25, Hps5, Oprd1, Cmklr1, Mtf1, Camk1g, Acer2, Dnajb1, Ctnnd1, Tbc1d2, Sik1, Elovl6, Arhgef5, Sap30, Neurl1b, Smad1, Prkd2, Zc3h11a, Fam222b, Irgq, Rnf19a,
Hmgxb3, Mast3, Usp4, Slc1a1, Tnfaip6, Gak, Kcnf1, Usp28, Adam19, Nrp1, Surf6, Erich1, Pde4a, Foxk1, Ccdc93, Cry2, Nup62, Tle3, Mat2a, Tmod3, Arl4d, Sik2, Ccnt2, Ccdc117, Acap2,
Gpatch1, Insyn2a, Stox2, Tfdp1, Rere, Lzts1, Tor1b, Dcaf5, Mlxip, Impg2, Galnt9, Rcan1, Ciapin1, Fgf5, Papola, Ubn1, Lins1, Arid5b, Ylpm1, Tub, Mall, Pop1, Zswim6, Rspry1, Tmcc1,
Csrnp1, Pip4k2b, Znfx1, Kctd20, Anxa11, Gimap6, Dok3, Dusp5, R3hdm2, Ptpn9, Rcor1, Med20, Cnnm1, Nploc4, Srrm4, Hipk1, Map2k3, Nsd3, Aagab, Guca1b, Trak1, Jak2, Socs7, Tet3, Ptpn1,
Cmip, Ankrd52, Asap2, St8sia5, Epha10, Prdm2, Pag1, Tasor2, Shisal1, Rbfox2, Zbtb4, Lats2, Atcay, Chrm1, Mgat4a, Nedd4l, Klhl3, Gpatch8, Tbc1d1, Dennd11, Hif1an, Snap23, Ptgfrn, Mir409, Mapk4,
Hlf, Rhpn2, Sec31a, Kcnj12, Txlna, Foxj2, Baz1b, Pcgf3, Abl2, Slc2a3, Slc66a2, Bdp1, Sec61a1, Mapk14, Slc7a1, Tent5a

Gene set: Cortex RNA M14 Module (Cyan) PMID26900923
Study: PMID:26900923
